Organism: Mus musculus
Source: Enrichr library Drug Perturbations from GEO
Set type: genes differentially expressed after treatment with a drug or compound
Resource: http://www.ncbi.nlm.nih.gov/geo/

Up-regulated or higher (256):
2010003K11Rik, 2010107C10Rik, 2310001K24Rik, 2810449D17Rik, 4732416N19Rik, 4921504A21Rik, 4921509J17Rik, 4930535E02Rik, 4932439E07Rik, 4933416I08Rik, 5430405H02Rik, 6030422H21Rik, 6030499A19RIK, 6820402I19Rik, 9330121J05Rik, 9330188P03Rik, 9430019C24Rik, A030010E16Rik, A130022F02Rik, A1cf, A330105O20RIK, A630031M23Rik, Acaa1b, Acacb, Ackr2,
Acot1, Acot3, Acot4, Acox1, Adamts6, Adgrg2, Adipor2, Akr1e1, Alas1, Amigo2, Angptl4, Ankrd55, Arhgef26, As3mt, Atp10d, Atp8b5, Atxn7l3, B230217O12Rik, Bach2, Bco2, Bdkrb2, Bend6, Brca1, Btla, C230094B09Rik,
C730034F03Rik, Ca10, Cbfa2t3, Cd207, Cd55b, Cdkn1a, Cdnf, Cebpd, Cenpi, Cep85l, Cers6, Chac1, Chchd2l2, Chrna2, Cidec, Clca1, Clec1b, Cltrn, Cpn2, Cpne8, Cpt1b, Crat, Ctf2, Ctss, Cux2,
Cxcl13, Cyp2c38, Cyp3a13, Cyp4a10, Cyp4a14, Cyp4a31, Ddhd2, Defb11, Depp1, Dgkh, Dio3, Dntt, Dtl, Dynlt2a3, E130009G09RIK, E130102H24Rik, Eci1, Ect2, Efna5, Elf2, Enc1, Esm1, Esr1, Fabp5, Fas,
Fbxo31, Fgf12, Fgf21, Fign, Fkbp5, Flvcr2, Fmo3, Fmo4, Foxp2, Fsip1, G0s2, Gabrg3, Gadd45b, Rgs16, Gdf9, Gm16845, Gm2381, Gm4285, Gm5622, Gnat1, Gpat3, Gpnmb, Gprin3, Grm7, Grpel2,
Hacl1, Hao2, Helb, Hoxd4, Hsd17b11, Hyal2, Ifi27l2b, Igdcc4, Igf1os, Igfbp1, Igkv8-16, Il12a, Il1rn, Il6, Insl6, Ip6k2, Jmjd4, Krt23, Krt85, Lgals4, Lgals6, Lilrb4a, Lpin1, Lpin2, Lrrc24,
Lrriq3, Lyve1, Madcam1, Marco, Marveld3, Mc2r, Melk, Mesp1, Mrtfb, Ms4a6b, Mt1, Mtnr1a, Mycl, Nceh1, Nf1, Nipal1, Nkapl, Nlrp12, Nmrk1, Nrg4, Nrp2, Or10a4, Or4c113, Or8d1b, Osmr,
P2ry1, Pctp, Pde4d, Pdzrn3, Pex11a, Pim1, Plin4, Plin5, Plpp5, Ppp1r3g, Prelid2, Prr22, Prtn3, Ptp4a1, Pzp2, Qpct, Rab30, Rad51b, Rad54b, Raet1a, Ralgapa2, Rbfox2, Rbm20, Rbm39, Rcan2,
Rec114, Rhov, Rmrp, Rnf180, S100a8, Scara5, Scd1, Scn10a, Tdh, Sema5b, Serpina7, Shc3, Slc10a2, Slc10a6, Slc16a1, Slc16a5, Slc22a21, Slc22a5, Slc25a30, Slc6a4, Snai2, Snhg3, Sp140l2, Spc25, Spmip4,
Spon2, Sprr1b, Sspn, Stamos, Stat3, Ston1, Sult1e1, Sult2a7, Susd4, Syt12, Tafa3, Tcim, Tcstv2c, TCTE3, Tgoln2, Tmc7, Trav14n-1, Trim24, Ttc29, Ugt8a, Unc5b, Unc79, Usp42, Vnn1, Vstm2b,
Wfdc12, Xlr3c, Xlr4b, Zfp202, Zfp941, Zup1

Down-regulated or lower (343):
Adh6-ps1 Fzd8 Rsph9 Ppef2 Ckap2 Ndc80 Gdf6 Ly6m Lgals2 Hkdc1 Slc28a2 Lypd8l Hrnr Gpld1 Or14j3 BC023105 Cyp2c37 Wasf1 Or14j6 Hsd17b6 Pla2g4f Wdr72 Pbk Il22 Ifi27
H2-Q1 Camk2b Hes6 Sorl1 Itga5 Cntn1 Fam3d Tm4sf5 Hmx2 Scn3b Sult1c2 Mup6 Pmaip1 Rapsn Gm128 Myo7b Fdps Epcam Adamts9 Defa4 Slc22a28 Eogt Prr15 S100g Gm5547
Prkg2 Cldn7 Reg2 Ccl11 Cyp1a2 Rragb Isg15 Cybrd1 Abcb10 Podnl1 Bmp8a Clvs1 Sypl2 Gm14023 Saa3 Ccn1 Erich2 Spry4 Txlnb Reg1 C8a Gsta2 Cdkl3 Cyp26a1 Cdhr2
Lrrc19 Sqle Prap1 Slc37a2 Myo3b Slc51b Zg16 Cwh43 9230110I02Rik Npr3 Rlbp1 Irf4 Scml4 Cyp2c66 Slc26a9 Vip Epha7 AI607873 Anks4b Klk9 Ntf5 Pigr Hsd11b2 Or4e5 Elovl4
Gapdh Klhl40 Myl7 Lct Myot Twist1 Slc26a10 Tasl Asb11 Abca8a Insig1 Dct Smim24 Bmf Akr1c20 Cyp2c40 Asgr2 Gdap1 Ada Vil1 Grid1 Nts Noct Hsd3b1 Saa1
Slc5a1 Cyp4f14 Pcdh20 Slc22a7 A930018M24Rik Trpv6 Plaat5 Ces2c BC024137 F5 Sofu1 Rubcnl Ugt2b34 Lrat Cyp3a44 Slc46a3 Serpina4-ps1 Sct Saa2 Aoc1 Setd4 Loxl3 1810064F22Rik Fat3 C8b
Arg2 Grhl2 Atoh8 Top2a BC034090 Slc22a30 Hspa1b Chrna10 Ccn3 Otop3 Defa1 Hsd3b2 BC043934 Misp Col8a1 Gadd45g Klkb1 Degs2 Slc9a2 Cdh15 BC064078 Psma8 Cd200r1 Epha2 Ifit1
Cyp2c65 Epgn Slc6a19 Sostdc1 Chrm1 Il36a Socs3 Dlx1 Eno4 Zgrf1 Mir503hg Ppp1r14d Ace2 Inmt Fam186b Igf1 Acot5 A630023P12Rik Hmgcr Cyp24a1 Bcl2l14 Derl3 Twist2 Lrp3 Dclk3
Gas2 B4galt2 Cdh1 SIGLEC5 Fdft1 H2-Q10 Foxa3 Acsm1 Sp5 Stc1 Hspa1a Tnfrsf13c Mpp4 Serpina12 Pcsk9 Vmn1r237 Slc19a2 Slc25a25 Idh3a Defb29 Sik1 Alg2 Tex26 Hamp2 Tmem54
Acat3 Osgin1 Id3 Actl11 Pipox Smpdl3b 1700028E10Rik C9 Ciart Pcsk2 LOC100502592 Heph Apol10a Rbp2 Hmga2 Tert Clcnkb Timmdc1 Mogat2 F2r Nckap5 Rnf225 Gm11545 6330415B21Rik Ctxn3
Sertad1 Tsc22d1 Acsm5 C130074G19Rik Defa23 Cxcl10 Kntc1 Baat Ces2f Fcgbp Hpd Mid1ip1 Sack1e Sc5d C4b Slc37a1 Asic4 Apol7a Gm16551 Neil3 Sult5a1 Kif20b Slc6a20a Trib1 Atp2b3
Or2l13 Tfrc Fam216b Akap14 Vasn Ugt2b1 Acat2 Ldlr Cenph Mvd Nrxn3 Aacs Aox3 Sis Serpina9 Gp1ba Ddc 2210416O15Rik Ca1 Cyp2u1 Nuak2 Mis12 Smad7 Lrtm1 Cabyr
Olfm3 Ca3 Map1b C1ql3 Ifit3b Ifi44 Nfe2 Slc7a9 Fos Pdilt Irf5 Ihh Cks1b Hmgcs1 Phlda1 Cyp7b1 Rnf186 Chrna7 Ugt1a9 Cdh2 Arhgef19 Prxl2b Mxd3 Ttc39c Nphs1
Bmpr1b 2810032G03Rik 2200002D01Rik Nsdhl Sntn Ces1b Pax8 Ly6c2 Angptl8 Cftr Hsd3b5 Tmc5 Eps8l3 Adamts7 Klk1b9 Cldn4 Pde4b S100a6

Set: TRICHLOROETHYLENE 6575 mouse GSE24278 sample 3321
Study: GSE24278
